Organism: Homo sapiens
Source: BioGRID ORCS
Library: Avana (CRISPRn, knockout, Cas9)
Format: Pool, negative selection
Genes scored: 17670
Analysis: CERES
Hit criterion: Score.2 (FDR) < 0.05
Study: Meyers RM (2017), PMID 29083409

Hits (1879):
RAN, POLR2L, PSMB3, RPL12, RPL23, EEF2, KPNB1, SNRNP200, CDK1, CDC45, PAFAH1B1, SARS1, BUB3, TXNL4A, SS18L2, RUVBL1, SNRPE, WEE1, RPS20, DBR1, CDC16, EIF2S1, PSMD7, POLR3A, SNRPF,
CHAF1B, MYC, LSM2, SNRPD1, RPL37, POLR2I, PSMB6, PSMA3, MED30, BUD31, FAU, PCNA, VPS25, CCT3, RPL11, RPS11, POLR2J, NEDD1, ESPL1, POLR1C, RPS16, DYNLRB1, ANKLE2, DTL, PSMA1,
PSMD14, SOD1, DONSON, SF3A1, SNRPB, PRPF8, DPAGT1, RUVBL2, GINS2, PCF11, NARS1, ATP6V1B2, PSMA6, SNRPA1, EIF3A, FBL, UTP4, RRM2, CDC123, PHF5A, WDR43, SRSF3, SF3B4, RPL4, ATP6V0C,
VCP, TRMT112, SMU1, AARS1, HAUS1, EIF3G, INTS9, PSMB4, KIF11, RPS9, PFDN2, RPS6, POLR2D, CPSF4, UBE2N, SRSF7, FARSB, DDB1, HNRNPK, SBDS, RPAIN, SRSF2, MAK16, NCAPG, CDK7,
RPS13, PSMB5, POLR2E, PPP2R1A, RACK1, LUC7L3, RPA1, PSMA2, TIMELESS, YARS1, YJU2, SPC24, BRF2, SEC61A1, NIP7, INTS11, POLR3H, TCP1, POLR2A, PUF60, TUBB, PRPF19, RPL18, POLR3K, SF3A2,
TUBGCP2, TARS1, TOP2A, CHMP6, PLK1, CDC5L, DYNC1H1, GUK1, SNRPD2, CHEK1, XRCC6, NFS1, ANAPC11, ETF1, RPL8, DDX56, GPN1, SUPT5H, KIF18A, PRPF38A, DDX49, RPL32, GPN2, SFPQ, POLD3,
RSL24D1, UTP15, MED11, COPS6, COPA, MTBP, AIRIM, CDCA8, RPS15A, RBM8A, XPO1, SDE2, PRELID1, CHERP, TBCB, RPL14, U2AF2, MCM7, DHX8, XAB2, RFC2, PPWD1, CDC27, WBP11, NCBP2,
CIAO3, COPG1, NUF2, RPL9, LYRM4, TBC1D3C, RNPC3, SF3B3, RNGTT, EIF4A1, COPB1, CENPN, POLR3B, MCM5, ALDOA, RACGAP1, LSM8, EIF3B, PSMA5, CHMP2A, RPL7, THAP1, CRCP, RFC3, SUPT6H,
NUDT21, GINS1, DNAJC17, PRPF31, ALG11, RPL10A, CCT4, RPS29, KARS1, CENPW, MDN1, TXN, EIF3E, ZPR1, CFAP298, ZMAT2, RPL18A, LSM7, PSMD3, ISCU, H3C15, MASTL, TRRAP, BIRC5, PDRG1,
UBL5, DHX37, EIF4A3, AURKB, RPS19, SF3B5, NUP93, RPS24, DDX41, NACA, RCC1, EIF3CL, EIF3I, ATP6V1F, SF3B1, CLNS1A, POP5, RRM1, POLE2, COPS5, PRPF38B, SMARCB1, GSPT1, VARS1, TRNT1,
POLR2C, RPS3, NOP58, EXOSC8, SF1, RPL27, GEMIN5, RPP21, NEDD8, BUD23, CCND1, TSR1, UBTF, COPB2, CPSF3, ATP6V1A, RPL24, CDC23, RBM25, EIF1AD, TONSL, SMG1, SEPHS2, DAD1, SNAPC5,
EIF5, SYS1, DYNC1I2, CPSF1, MCM2, CCT2, RPL17, CMIP, RPLP0, MMS22L, PDCD2, LTO1, SNAPC1, RPL3, EIF3D, RPS17, POLR2B, USP5, ACTL6A, SSU72, NELFB, ANAPC2, RPL13, PFDN6, CHAF1A,
LRR1, RBBP6, ARL2, ITGAV, TIMM10, ARCN1, NHLRC2, RPP40, MED8, RBM22, SAE1, WDR18, PELP1, ATP2A2, TUT1, RMP64, SAP18, GTF3A, XRN2, RPL19, SBNO1, RPS28, DUT, GTF2B, MTREX,
SMC2, RPS25, CDC42, SPOUT1, POLE, ZNHIT2, ORC6, INTS7, PSMC5, PSMG4, TRAPPC1, RSL1D1, ERH, RPA2, RPL35, COPZ1, TRAPPC3, RPL31, DDX55, PSMC3, SON, U2AF1, PRMT1, OSGEP, CTCF,
RPL7A, CENPK, RPL27A, DCTN5, TNPO3, CDC20, CIAO1, TAF6, FERMT2, UBE2M, SEC13, RRP12, ATP6V0B, ELOB, URB1, HMGCS1, PSMC2, PPP4C, ANAPC4, NUS1, NOP2, EFTUD2, CDT1, MVK, DHDDS,
USPL1, AHCTF1, RPS14, NOP16, DHX15, PMPCB, HEATR1, SLC39A7, HINFP, HSPA9, PRPF6, TERF2, UFD1, EIF4E, RPLP2, SMN2, PSMD6, SNU13, TOMM22, INTS3, NSF, PSMA4, CWC22, TANGO6, NAA50,
DHPS, TRAPPC8, WDR73, NOP56, RPS8, VHL, SEPSECS, DCTN6, EXOSC6, CKAP5, PSMD4, POLR1A, RPL5, SMC4, HSPE1, SNRNP25, PRC1, NCBP1, EPRS1, RNPS1, SRP14, DDX10, SNAPC2, RRN3, RBM14,
PSMD11, RABGGTB, TICRR, HAUS5, MTOR, CNOT3, RAD21, INTS4, MARS1, POLR2G, ZBTB11, NOL10, PWP2, NUP133, SNRPC, NIFK, WARS1, UBR4, SF3B2, HNRNPC, PRIM1, PRMT5, GINS4, HNRNPH1, METTL16,
KIF23, GINS3, DDX54, SF3A3, SAP30BP, WDR12, EIF3M, CNIH4, PSMA7, NUTF2, SEH1L, TTC27, KRAS, INCENP, PPP1R12A, MCM4, NLE1, SNRPG, TUBG1, PDCD11, NRBP1, ATP6V1G1, HNRNPL, NUP85, NUP205,
CDC7, ARIH1, RRS1, POLR2F, RPS18, HARS1, CIAO2B, IARS1, BUB1B, IMP3, ICE2, GGPS1, WDR75, CPSF2, ALG2, SRP54, THOC7, PPP2CA, SMC3, NDC80, IMP4, CLP1, CARS1, URI1, COPE,
PSMC6, CRNKL1, PPAN, HSPA5, TBC1D3H, SLC7A6OS, NRF1, TUBGCP3, NAPA, SNAPC3, CTDP1, PES1, RBBP5, WDR74, PPP1R8, NOC3L, ISY1, BYSL, NOL9, CDK9, ZNF830, UBA2, CIAPIN1, NVL, SYMPK,
MIS18A, POLR2K, CCNA2, QARS1, ABCE1, RPL36, PFN1, WDR77, HYOU1, GTF2E1, CSE1L, RIOK1, PAK1IP1, TBCC, PKMYT1, GTPBP4, EWSR1, RPS27A, BMS1, PPA1, RPN1, TRAPPC4, RPS15, SLU7, PMF1,
MSTO1, PSMG3, PCBP2, SSRP1, BANF1, PHB1, NOB1, ECD, RPP30, GAPDH, SRBD1, ELP3, RPS12, EIF2B3, ALG1, TOP3A, TAF1C, CHMP4B, NAA15, CHMP3, GARS1, MED26, DDX23, GRPEL1, ANAPC1,
HDAC3, SNRNP27, POLR2H, MCM6, KRR1, SNRNP70, PSMB7, MAD2L1, PSMD13, ECT2, WDR55, RPS3A, FNTB, HNRNPM, LONP1, GEMIN6, CDC6, CDAN1, AFG2B, SETD1A, KRI1, CENATAC, RRP15, BCAR1, TMA16,
EIF3H, VPS28, PPP1R2, RPL37A, SNRPD3, UPF2, SMG5, TBL3, PCID2, SENP6, UTP3, WDR5, BOP1, RABGGTA, POLD1, COPS3, NOP14, DDX42, RPAP1, UTP20, KRABD5, EEF1G, CAPZB, ARMC7, RPTOR,
USP36, FOXD4, AQR, SPC25, SRRM1, NPLOC4, PAM16, UBE3D, CLTC, ZMAT5, MRTO4, GBF1, RPA3, POLR1H, KAT8, UBE2I, SRP72, GPX4, WNK1, RBM39, SART3, PLA2G10, PDAP1, TUBA1C, MED17,
HNRNPU, IFITM3, PTK2, TBCA, GTF2A2, RANGAP1, TFIP11, AK6, EXOSC5, SYF2, PSMD1, RPL23A, YKT6, COPS4, PSTK, PSMC1, RPL15, RPS5, TOMM40, RBMXL1, POLR3F, ELP5, SMG6, TLN1, NDOR1,
LSM3, PSMC4, SACM1L, PSMD12, CDC37, NUBP2, ELP1, IPO7, NOC4L, NUP43, U2SURP, CCT8, RPP14, GNL2, CDC73, GTF2H4, PAXBP1, PCBP1, ST20-MTHFS, HSPE1-MOB4, POLR1B, TPR, TAF2, BRIX1, POLA2,
DPH3, EEF1A1, PTPN23, TAF5, ACTR2, SNW1, SNRNP35, MCM3, NRDE2, ELP6, MED4, ATP6V1E1, TAF8, UBE2L3, CDIPT, ATP1A1, PELO, EXOSC4, TSPYL5, TOPBP1, NMD3, FCF1, TINF2, MVD, ACTR8,
EIF6, MAT2A, PHB2, THOC5, EXOSC2, YPEL5, PMPCA, WDR82, GRWD1, SGO1, HSPD1, LAMTOR3, RPL26, ERCC2, GPN3, ELL, INTS1, NSA2, EIF2B4, VPS41, DHX33, LSM6, PSMD2, LETM1, PGS1,
DDOST, NUBP1, FBXO5, EP400, POP7, CCNB1, E4F1, VIRMA, GPS1, DDX47, DARS1, MMS19, ILF3, SNRPB2, SNF8, IK, NUP88, CHD4, BANP, NDUFAB1, PREB, RFC5, SEC61G, DDX24, RTCB,
SNAPC4, H2BC11, COG3, SUPT16H, RBM28, PABPC1, SLC39A10, TOE1, CEBPZ, ACTR1A, BORA, LARS1, ELAC2, CCNK, MED6, IARS2, INTS5, PI4KA, CSTF3, CCNH, POLR3C, YARS2, DBF4, NXF1, BRF1,
MED22, DIS3, GOSR2, AKIRIN2, C19orf53, EIF3F, ABCF1, EXOSC10, ALG14, RPL38, SEM1, PPIL4, LAMTOR2, TGS1, CFLAR, LSM4, NELFA, PYROXD1, SRSF1, LAMTOR4, INTS6, EIF2B2, BRAT1, ILF2, YRDC,
FARSA, ZBTB35, NUP107, SPRTN, MAD2L2, POLR3E, CSTF1, PPP1R7, WDHD1, DTYMK, GNL3, TRAPPC11, RPP25L, NUP160, RPS23, RPL34, TTC4, ESF1, WDR24, RPL17-C18orf32, RNF40, PAF1, RAE1, ALYREF, UFM1,
CACTIN, PRPF3, EBNA1BP2, STX5, SNUPN, MFAP1, HMGN2, RNMT, HAMP, PRPF40A, PRPF4, NAT10, PSMB2, CCT6A, RGPD6, TRAF2, ESS2, NOL8, CDCA5, RBM17, SRP68, CENPT, ATR, SHQ1, MED18,
ITGB3, NSL1, THOC3, TAF7, CHORDC1, PPARGC1B, WDR3, MYBBP1A, MPHOSPH10, PKM, ZC3H18, EIF2B5, TRIAP1, POTEG, SF3B6, HMGCR, CRKL, TTI1, USP8, IPO11, ARGLU1, SPCS3, FAM25G, VPS35, TOP1,
RPAP3, CINP, CEP131, CTU2, EEFSEC, SUGP1, MCM3AP, CUL1, PLK4, CPSF6, DCLRE1B, NUP214, TTI2, TSEN54, CCT5, TBCD, EIF2B1, GTF2F2, GNB1L, UPF1, ZNF207, RPL6, SRSF11, DDX18, POP4,
SPCS2, KIN, GTF2E2, NOL12, RTF1, NOL6, CHCHD4, NUP62, GEMIN4, H3C13, TTK, ZNF559, CTR9, UTP23, RBM19, IPO9, RPS7, SMARCE1, METAP1, DNAAF10, TRAPPC5, LSG1, IPO13, NOP10, YEATS4,
PPRC1, UTP25, DDX21, VPS18, URB2, EEF2KMT, PLRG1, OSTC, COPS8, TPX2, INTS8, HAUS3, EFL1, MIS12, AGAP6, SASS6, EIF4B, CMTR1, CDK6, TMEM258, PPIL2, DNAJC8, MLST8, SMNDC1, EMC3,
COPS2, STRAP, RFT1, BARD1, GTF2A1, GJA3, CENPA, TSC22D2, CTNNBL1, RPAP2, NSMCE1, ACTR6, PFDN1, PSMG1, SNRNP40, SKIC8, RBBP8, DDX20, TUBGCP4, TPT1, CEP192, ZBTB17, ZC3H8, PABPN1, POLR3D,
AFG2A, DMAP1, TMED7, LTV1, ZNG1B, EIF4G1, BCLAF1, SKP1, RAD51, TELO2, WDR70, CUL2, RBBP4, VMP1, UBA3, LCE1C, ZNF492, RPLP1, TCOF1, AQP7, PSMD8, FMC1-LUC7L2, RIOK2, KAT5, DCTN2,
UBA52, NAE1, KCMF1, NCAPD2, MEPCE, RRP1, RMND5A, POP1, GTF3C6, CCDC86, MOCS3, PTPA, DHX16, VPS13D, SDAD1, DOHH, ACTR5, RPS27, PPP1R10, TARDBP, TIMM22, SRP9, THAP12, DSN1, NPAT,
NUP153, PIK3C3, JAZF1, GMPPB, EXOSC7, MNAT1, HAUS6, ZNHIT3, RPF2, GTF3C1, DICER1, RRP7A, PRDX1, FAM86B1, ENO1, FXN, RBX1, KTI12, POLR1F, BRD4, ELP2, ATP6V1C1, MED7, SMC6, CHMP1A,
URM1, INTS2, GTF3C2, RBM48, NOTCH2NLA, OTOP1, SKA3, LSM5, TERF1, TAF1B, BAP1, PNKP, CENPE, STK11, H2BC13, PSMB1, RPL7L1, VPS51, RPN2, CHCHD1, DDX11, AURKA, PWP1, ZNHIT6, RAD9A,
ZNF236, NHP2, DDX51, ZNF407, RUMY2, EPN3, HSCB, SART1, GGTLC2, UTP18, POLR1E, TUBA1B, TAMM41, RPS2, CDK11A, RTF2, INO80, SLC7A5, ISG20L2, XPO5, H2AC20, EEF1B2, RTTN, SURF6, DENR,
CMPK1, UBA5, TIMM44, SRRT, UQCRH, DDX59, CENPH, KCTD10, VPS33A, OR1J1, PGAM1, CCDC174, FGF10, STX18, ORC5, HAUS4, 729574, FIP1L1, NUDC, PSMG2, RPS19BP1, MZT1, TSEN2, THOC1, OIP5,
RANBP2, SNIP1, WAC, LSM11, ILK, RBM42, LAMTOR1, SCFD1, KLC2, NDE1, INTS14, TXNRD1, MED29, WDR48, GOLGA8K, GLE1, ARPC4, AGAP5, TPI1, NSMCE2, DNM1L, UBR5, XRCC3, YJU2B, KANSL3,
LENG8, SRF, ZNF763, PRRC2A, NUP98, SUPV3L1, EIF5A, UBC, RPSA, TSG101, METTL14, METAP2, EXOSC3, MIS18BP1, FAM32A, RBAK-RBAKDN, ZNF382, RMI1, ANKRD20A2P, RRAGA, PRDM10, MRPS21, INTS12, PRKRA, RAD51D,
TRAIP, YBX1, OR2T3, ANAPC15, RICTOR, RARS1, STRN, ZSCAN20, NFRKB, TUBGCP6, SARNP, SRFBP1, TIPIN, CD2BP2, TTC1, PPP6C, TUBGCP5, FNTA, DDX6, ZNF254, NCKAP1, HJURP, FEN1, ZNF442, MCMBP,
PGD, NCAPH, HAUS8, BUD13, NFYB, EIF1, NBPF11, EXOSC9, RPP38, LRRC37A3, SUPT4H1, TUBB8, RNF20, PDE4DIP, ORC1, CHMP5, GEMIN7, POLD2, C19orf25, NOL11, POU5F1B, FTSJ3, CSNK1A1, NOPCHAP1, NPIPA1,
ACTR10, DCTN3, SRSF10, SEC61B, MED28, SEC63, UBE2D3, HIRA, ARFRP1, UTP6, PXN, RELA, TIMM9, RCL1, H2AC12, SIN3A, EAF1, UBIAD1, MYH9, KDSR, NCAPG2, SRCAP, PPIE, CDC40, ELAVL1,
COX7C, NELFCD, THG1L, ZNF574, ARID1A, RPL41, WDR7, CCAR1, TAF10, PPAN-P2RY11, PHAX, PFDN5, SLC35B1, EMC7, SEC16A, KIF20A, GPI, NOC2L, ABCB10, NOL7, NOP53, ATP6V1H, GFER, RNF31, NUDT4,
ELOA3BP, NPIPA5, GALP, CENPC, ABCG1, VPS29, YEATS2, MAEA, MRPL21, SRPRB, H2BC4, WHAMM, LSM10, ZCRB1, OR7D4, MIOS, DR1, ING3, BRCA1, MBTPS1, PYM1, IFITM2, EIF4G2, BHLHE41, AHCY,
PDPK1, TPP2, ABT1, DNAJA3, SDC1, ZNF676, NOM1, GTF2H2C, DDX46, EXOC3, LEO1, PPIL1, SLC7A8, CBFB, CAND1, PPP1CB, ALG1L1P, TRMT5, TOMM20, RHOA, KRTAP5-7, NUCLEOLIN, COG2, SMG7, UBE2H,
DPH1, TEX10, ARF4, MOG, BRCA2, SMARCA4, SRC, CEP85, CCDC59, BDP1, RNF4, ADAT2, RPRD1B, UBAP1, ATRIP, INO80B, NCAPD3, CWC27, WDR33, WDR25, TIMM29, SINHCAF, NBPF3, UCHL5, ANAPC10,
NPM1, HAPSTR1, MAGOH, GOLGA6A, RAD51C, APC, ANAPC5, BRD2, RPE, DDX27, SRRM2, PTPN1, PNN, NKAPD1, NBEAL1, SMC5, PPME1, NUMA1, PPP1R11, SRP19, GSTT2B, WDR46, ATP5F1D, HSP90B1, HLA-C,
TMED2, RPF1, CBX1, RPL36AL, HEMK2, LIMS1, NFYC, TSEN34, PIK3R4, CRK, TICAM2, RPL28, TBCE, NUP54, RCOR1, H2BC6, ACTB, CWF19L2, H2BC14, PPP1CA, C9orf78, SCAP, XRCC5, MED20, OR7A17,
EIF3L, ZNF317, BTBD9, DLG1, DHX36, ETFB, PMVK, COP1, TXNL4B, NELFE, COG4, NUCB1, DDX19A, ZNG1C, PSME1, YAE1, SUGT1, NOP9, FLII, USP37, ASF1B, PC, ARGFX, OSBP, COX17,
DERL2, NFKBIE, RRP9, ZFP90, NBAS, REV3L, SYT1, PIK3CD, CENPL, ACIN1, CSNK2B, DCTN4, GMNN, RFC4, TMEM127, AATF, IFT70A, CLSPN, EMC1, C3orf38, ARRB1, VPS26A, OR1D2, TIMM13, CRIPTO,
GPAT2, RPL29, EXOSC1, ATF4, UROD, GOLGA6L1, AP3B1, DIMT1, ITGB7, CTU1, LYRM2, MKNK1, OR7A10, BCL2L1, KIF14, ZNF468, PPP6R3, MYADM, TRIR, DDX19B, TSLIG3B, CYB5R4, TENT4B, NAF1, ZNF253,
SRPRA, TMED8, PPM1E, ANLN, H2AC4, PPP1R15B, NSMCE3, MEX3A, DNAJC9, GAR1, PARN, IPO5, PDS5A, PHF12, NCAPH2, H3-5, SPDL1, KANSL2, INS, ZFP69B, KDM8, RBM33, OST4, FIS1, TAF1D,
SLC39A6, WDR26, CHTF8, SPATA31A6, WWTR1, NUP58, VRK1, MTRNR2L1, UTP11, RNF25, ISCA2, SFSWAP, NFATC2IP, ATP5MF, ST20, KMT2D, GET3, EDAR, ZNF687, PPY, CUL3, BPTF, STRIP1, UBXN4, OR5K2,
HGS, RAD17, EXOC8, STIL, CHLSN, EIF5B, ARMC6, PPP1R15A, TPM4, HMGA1, VPS37A, NPB, COG8, SEPHS1, RINT1, OGFOD1, GPHRA, EXOC1, EDC4, AHCYL1, GSDMA, TNNT2, MRGBP, BET1, NPIPB5,
SDHD, MYO1H, MST1, NPIPB6, WSCD2, ACTR3, UBE4B, GTF3C4, EIF2S2, KRTAP4-2, ZNF593, RAC1, TMEM184A, SOD2, ICE1, DNM2, LIN9, ATP6V1D, PKN2, RPL30, SNRNP48, GRB2, FDXR, MAP3K7, VMA22,
CFD, ZWINT, MAPKAP1, CDK2, YTHDF2, TAF1A, VMA12, ANKRD11, PLEKHG3, BRK1, ASPM, RNF123, ERCC3, DNAJC13, METTL3, ELMO2, SMARCC1, LCMT1, EGLN2, MRPL34, TARS2, CACNB3, STAT5A, MGAT1, XRCC1,
CPNE7, ZNF506, MRPL4, FAM133B, DLG5, HNRNPCL1, UBQLN4, ABHD11, IL1R1, SP2, PRODH2, KRT18, NDUFS5, POLQ, LSM12, ACTR1B, THOC6, YPEL1, AFG3L2, AAMP, H2BC18, DDX5, SETD5, EXOC7, SLBP,
SLC39A5, DDTL, DOCK7, MRPS35, BIRC6, DAZAP1, DCTN1, PPIH, GLRX3, OLFML3, CYCS, INTS13, AMD1, CLK2, KLHL11, FBXW11, HS6ST1, HNRNPR, ASH2L, LINC03124, USP10, FCGR1BP, PDCD7, TBL1XR1, DET1,
COX5A, C1D, MYD88, LPA, MON2, LST1, CHGA, NDUFA11, CAPS, STARD7, TEN1, ZCCHC9, MYBL2, PAPOLA, HYPK, RRAGC, ZFC3H1, GOLGA6L6, DPY30, WDR59, NUP155, SGPP1, OR4F4, STON1-GTF2A1L, H2AC13,
NUP35, PDCD6, GTF2F1, BCAS2, KATNB1, PRP4K, ASB4, LCE3A, RTRAF, INO80C, EPOP, NOLC1, CXXC1, TPRKB, GTF2H1, COASY, PIAS1, SUMO2, SGF29, RBM4, BNIP1, KCNC3, MPHOSPH6, HMGB1, UQCRC2,
CHTOP, H1-8, RNF5, ZNF217, RAB7A, BOLA2, MINDY2, SLC25A37, USP39, CYP4F11, DNAJB6, UFL1, YTHDC1, CCNL1, CHMP7, VEZT, OR8D1, EMC4, TTF2, H2AC18, MRPS27, GTF2H2, RPL35A, ARID3A, GLMN,
ORC3, CAPRIN2, KANSL1, IYD, BCAN, OR2T4, ATP10B, ASF1A, FLCN, GPATCH3, CCDC144NL, GOLGA8R, PCYT1A, COQ7, RNF14, RRP36, EIF3J, DPH2, CBLN1, TFRC, CNN2, CFDP1, EXOC5, YAP1, GABPB2,
MRE11, CPAMD8, MT2A, SLC25A3, DPH6, CNOT1, SSBP3, ELOVL1, DOLK, TEDC2, MRPL49, HOXD13, MCRS1, TACC3, C16orf86, FSAF1, ATP5F1A, HSPA8, DPPA2, CNOT9, OR2M3, NAA25, CCT7, DDN, MARS2,
SPAG9, NBPF15, GAK, TOR2A, DDX39A, DHODH, ATL2, MRPL27, ETV6, NPHS1, ATP5F1B, TP53RK, MRPL33, H3-3B, POT1, RSRC2, GSTM4, CENPS, RHOQ, OR1E2, ADAT3, GON4L, ARPC3, BCCIP, STRN3,
PRODH, DPPA5, SAMD4A, CHTF18, EGLN1, NDUFB4, ACOT12, CDK13, TIMM23, PI4KB, IL17RE, MRPL53, SERBP1, NDC1, C1orf74, UNC45A, ZFP36L1, PGPEP1, PMM2, BICDL2, BCAR3, PABPN1L, TUBA1A, CCS, PSD4,
PPIAL4G, UQCRFS1, HSPA14, CLASRP, TLK2, SERF2, WBP4, UGP2, MSL1, CPOX, ANKRD36, SPDYE1, GPR17, MRPL18, PISD, DHX9, SGSM2, MED9, PABIR1, SSB, MRPS23, EPC2, CERS2, ISYNA1, STT3B,
VPS72, MRPL54, SKA1, RPS21

Screen: Cell-essential genes in RKN
To identify gene hits at an FDR < 0.05, ORCS estimated FDRs for the CERES Avana dataset using customized gold-standard positive and negative sets of genes. The custom positive set included genes essential in at least 90% of cell lines in both the CERES Avana dataset (PMID:29083409) and the 10 lines included in Bertomeu et al. (PMID:29038160). The custom negative set included genes essential in zero cell lines from one of the two datasets and in <=10% of the other dataset.
Cells: RKN (Cancer Cell Line)
Setup: Timecourse, 21 Days
Phenotype: cell proliferation
